# piperine-4247

Organism: Homo sapiens
Source: Harmonizome dataset CMAP Signatures of Differentially Expressed Genes for Small Molecules
Set type: small molecule perturbation
Association: gene-small molecule associations by differential expression of gene following small molecule perturbation
Measurement: gene expression by microarray

Increased expression (98):
- ABCC3 (ATP binding cassette subfamily C member 3)
- AKR1D1 (aldo-keto reductase family 1 member D1)
- ALDOB (aldolase, fructose-bisphosphate B)
- ARHGAP28 (Rho GTPase activating protein 28)
- ASIP (agouti signaling protein)
- ASPN (asporin)
- ASTN2 (astrotactin 2)
- ATP1B2 (ATPase Na+/K+ transporting subunit beta 2)
- ATP2B4 (ATPase plasma membrane Ca2+ transporting 4)
- ATP6V0A2 (ATPase H+ transporting V0 subunit a2)
- ATXN7L1 (ataxin 7 like 1)
- BAZ2A (bromodomain adjacent to zinc finger domain 2A)
- BCL2 (BCL2 apoptosis regulator)
- BLTP1 (bridge-like lipid transfer protein family member 1)
- BTN3A1 (butyrophilin subfamily 3 member A1)
- CCDC177 (coiled-coil domain containing 177)
- CCDC28B (coiled-coil domain containing 28B)
- CCDC7 (coiled-coil domain containing 7)
- CIB2 (calcium and integrin binding family member 2)
- CLDN8 (claudin 8)
- CLSTN3 (calsyntenin 3)
- CLTCL1 (clathrin heavy chain like 1)
- DDX11 (DEAD/H-box helicase 11)
- DKFZP434C153
- DMBT1 (deleted in malignant brain tumors 1)
- EDA (ectodysplasin A)
- EDN3 (endothelin 3)
- ELL2 (elongation factor for RNA polymerase II 2)
- EML2 (EMAP like 2)
- ERC2 (ELKS/RAB6-interacting/CAST family member 2)
- ERN1 (endoplasmic reticulum to nucleus signaling 1)
- ESRRG (estrogen related receptor gamma)
- FBXO31 (F-box protein 31)
- FGL2 (fibrinogen like 2)
- GLB1L (galactosidase beta 1 like)
- GNAQ (G protein subunit alpha q)
- GPATCH4 (G-patch domain containing 4 (gene/pseudogene))
- H4C2 (H4 clustered histone 2)
- HBS1L (HBS1 like translational GTPase)
- HSD11B2 (hydroxysteroid 11-beta dehydrogenase 2)
- HSPG2 (heparan sulfate proteoglycan 2)
- IFT27 (intraflagellar transport 27)
- ITGA4 (integrin subunit alpha 4)
- KCNAB1 (potassium voltage-gated channel subfamily A regulatory beta subunit 1)
- KCNJ2 (potassium inwardly rectifying channel subfamily J member 2)
- KRT7 (keratin 7)
- LAMA2 (laminin subunit alpha 2)
- LCMT2 (leucine carboxyl methyltransferase 2)
- LDHC (lactate dehydrogenase C)
- LOX (lysyl oxidase)
- MAP2 (microtubule associated protein 2)
- MED16 (mediator complex subunit 16)
- MEFV (MEFV innate immunity regulator, pyrin)
- MFHAS1 (multifunctional ROCO family signaling regulator 1)
- MIOS (meiosis regulator for oocyte development)
- MTRF1L (mitochondrial translation release factor 1 like)
- MUC13 (mucin 13, cell surface associated)
- MUC5AC (mucin 5AC, oligomeric mucus/gel-forming)
- NFATC4 (nuclear factor of activated T cells 4)
- NME5 (NME/NM23 family member 5)
- NPY5R (neuropeptide Y receptor Y5)
- NRIP3 (nuclear receptor interacting protein 3)
- PCDH17 (protocadherin 17)
- PCYT1A (phosphate cytidylyltransferase 1A, choline)
- PGP (phosphoglycolate phosphatase)
- PHC3 (polyhomeotic homolog 3)
- PKP4 (plakophilin 4)
- POU5F1B (POU class 5 homeobox 1B)
- PTN (pleiotrophin)
- PTPRR (protein tyrosine phosphatase receptor type R)
- RALGPS1 (Ral GEF with PH domain and SH3 binding motif 1)
- RB1 (RB transcriptional corepressor 1)
- RBFOX1 (RNA binding fox-1 homolog 1)
- RIMS3 (regulating synaptic membrane exocytosis 3)
- RPS14 (ribosomal protein S14)
- RRP12 (ribosomal RNA processing 12 homolog)
- RUNX1 (RUNX family transcription factor 1)
- SH3BP2 (SH3 domain binding protein 2)
- SLAMF7 (SLAM family member 7)
- SLC12A4 (solute carrier family 12 member 4)
- SLC2A1 (solute carrier family 2 member 1)
- SMAD5-AS1 (SMAD5 antisense RNA 1)
- SPON1 (spondin 1)
- SUGP1 (SURP and G-patch domain containing 1)
- SUSD5 (sushi domain containing 5)
- SYT17 (synaptotagmin 17)
- TAT (tyrosine aminotransferase)
- TBC1D30 (TBC1 domain family member 30)
- TFAP2C (transcription factor AP-2 gamma)
- TNFRSF13B (TNF receptor superfamily member 13B)
- TRIM29 (tripartite motif containing 29)
- TSC22D2 (TSC22 domain family member 2)
- UBE2I (ubiquitin conjugating enzyme E2 I)
- ZC2HC1C (zinc finger C2HC-type containing 1C)
- ZFP64 (ZFP64 zinc finger protein)
- ZNF219 (zinc finger protein 219)
- ZNF516 (zinc finger protein 516)
- ZNF573 (zinc finger protein 573)

Decreased expression (100):
- CXCR2 (C-X-C motif chemokine receptor 2)
- OLFML3 (olfactomedin like 3)
- TMEM183A (transmembrane protein 183A)
- IL2 (interleukin 2)
- RGCC (regulator of cell cycle)
- LLPH (LLP homolog, long-term synaptic facilitation factor)
- LIME1 (Lck interacting transmembrane adaptor 1)
- CLDN1 (claudin 1)
- PLAG1 (PLAG1 zinc finger)
- MBL1P (mannose binding lectin 1, pseudogene)
- RIBC2 (RIB43A domain with coiled-coils 2)
- H3C2 (H3 clustered histone 2)
- TLN1 (talin 1)
- STIM1 (stromal interaction molecule 1)
- HPR (haptoglobin-related protein)
- MTERF4 (mitochondrial transcription termination factor 4)
- SORBS3 (sorbin and SH3 domain containing 3)
- LOC202181
- IL36RN (interleukin 36 receptor antagonist)
- ALDH3A1 (aldehyde dehydrogenase 3 family member A1)
- SGK2 (serum/glucocorticoid regulated kinase 2)
- HDAC7 (histone deacetylase 7)
- CDT1 (chromatin licensing and DNA replication factor 1)
- C22orf46P (chromosome 22 open reading frame 46, pseudogene)
- S100A3 (S100 calcium binding protein A3)
- CLDN11 (claudin 11)
- KANSL3 (KAT8 regulatory NSL complex subunit 3)
- MTSS2 (MTSS I-BAR domain containing 2)
- TBC1D22B (TBC1 domain family member 22B)
- PRKACA (protein kinase cAMP-activated catalytic subunit alpha)
- CFAP45 (cilia and flagella associated protein 45)
- USP5 (ubiquitin specific peptidase 5)
- TUBA3C (tubulin alpha 3c)
- PARM1 (prostate androgen-regulated mucin-like protein 1)
- FOXD1 (forkhead box D1)
- ZNF76 (zinc finger protein 76)
- NRGN (neurogranin)
- PTGS2 (prostaglandin-endoperoxide synthase 2)
- CNOT3 (CCR4-NOT transcription complex subunit 3)
- STAG3 (STAG3 cohesin complex component)
- ADGRB2 (adhesion G protein-coupled receptor B2)
- RSPH14 (radial spoke head 14 homolog)
- FBRS (fibrosin)
- SECTM1 (secreted and transmembrane 1)
- ALOX12 (arachidonate 12-lipoxygenase, 12S type)
- ANXA2P1 (annexin A2 pseudogene 1)
- EYA3 (EYA transcriptional coactivator and phosphatase 3)
- FKBP5 (FKBP prolyl isomerase 5)
- PRM2 (protamine 2)
- CCNO (cyclin O)
- FADS2 (fatty acid desaturase 2)
- MYL9 (myosin light chain 9)
- ALG12 (ALG12 alpha-1,6-mannosyltransferase)
- PSMB9 (proteasome 20S subunit beta 9)
- CD68 (CD68 molecule)
- PRSS53 (serine protease 53)
- DOK5 (docking protein 5)
- RELB (RELB proto-oncogene, NF-kB subunit)
- ROGDI (rogdi atypical leucine zipper)
- TNFSF12 (TNF superfamily member 12)
- ZNF324 (zinc finger protein 324)
- KDM5C (lysine demethylase 5C)
- SLCO1B1 (solute carrier organic anion transporter family member 1B1)
- POLL (DNA polymerase lambda)
- ADAM2 (ADAM metallopeptidase domain 2)
- POTEKP (POTE ankyrin domain family member K, pseudogene)
- SOX12 (SRY-box transcription factor 12)
- TMEM184C (transmembrane protein 184C)
- CYP39A1 (cytochrome P450 family 39 subfamily A member 1)
- ZNF222 (zinc finger protein 222)
- FBXL7 (F-box and leucine rich repeat protein 7)
- MRM1 (mitochondrial rRNA methyltransferase 1)
- MYO15A (myosin XVA)
- PLBD1 (phospholipase B domain containing 1)
- PPP2R3B (protein phosphatase 2 regulatory subunit B''beta)
- GABRP (gamma-aminobutyric acid type A receptor subunit pi)
- LPAR4 (lysophosphatidic acid receptor 4)
- CHAC1 (ChaC glutathione specific gamma-glutamylcyclotransferase 1)
- SERGEF (secretion regulating guanine nucleotide exchange factor)
- SDAD1 (SDA1 domain containing 1)
- ZYX (zyxin)
- OSBP2 (oxysterol binding protein 2)
- KLF3 (KLF transcription factor 3)
- TASL (TLR adaptor interacting with endolysosomal SLC15A4)
- ERO1B (endoplasmic reticulum oxidoreductase 1 beta)
- PLEKHM2 (pleckstrin homology and RUN domain containing M2)
- CHRNB1 (cholinergic receptor nicotinic beta 1 subunit)
- WNT1 (Wnt family member 1)
- STEAP4 (STEAP4 metalloreductase)
- PRF1 (perforin 1)
- HAMP (hepcidin antimicrobial peptide)
- SLC44A1 (solute carrier family 44 member 1)
- NOTCH4 (notch receptor 4)
- MFGE8 (milk fat globule EGF and factor V/VIII domain containing)
- SMR3A (submaxillary gland androgen regulated protein 3A)
- AXIN1 (axin 1)
- CLCA1 (chloride channel accessory 1)
- C1RL (complement C1r subcomponent like)
- USB1 (U6 snRNA biogenesis phosphodiesterase 1)
- PDE6C (phosphodiesterase 6C)
